Organism: Homo sapiens
Source: CM4AI KOLF21J CRISPRi Gene Perturbation Atlas, Harmonizome

Up-regulated genes (240):
MSRB3 RPL12 PAK5 SAR1B RPL15 FXYD6 MARCHF3 XPC TNFSF8 RIPOR3 DLK2 RFX6 CSNK2B CASR MYOCOS RPL18 HIGD1C REP15 TMC1 VIPR2 LPO OR10A5 SLC10A6 FAM153A WFDC9
YIPF7 ESM1 USP26 MMADHC HBM CLEC4C AQP7 TEX101 TEKT1 ZNRF1 NPFF RPS12 FAM162A OR1C1 RIIAD1 UPK3BL1 AJUBA KLLN ARHGAP20 KCNAB1 IFNGR1 ICAM2 PCDHGB4 PRB4 KLK11
LRPPRC TG ATP5MG CRTAM ZNF566 TTC16 MT1F CYP2W1 SEPTIN14 RFX5 RPL22 RSPH10B RPL39 MAEL CEPT1 CAMK1G DEFB135 H4C14 HNRNPK ITGB1BP1 OR56A1 RPS18 IGFL3 CDH11 CYP2D6
NPIPB9 PTH1R DRC11 BARX1 MDFIC2 EDA2R NR4A3 DSG1 ALDH7A1 GLI2 TXLNA PTGR3 DDB2 NFS1 ITGB2 RIPPLY2 RPL29 LRRC10B C2 PLIN1 DMBX1 DTHD1 HNRNPH3 KLHL41 PTPRH
TMOD4 ARMCX5-GPRASP2 KIAA1755 GNG8 C19orf53 OR3A1 KLHL35 ZSCAN4 PHLDB1 CR1L RPLP0 GPR149 STRIT1 WNT4 GAL3ST2 TPPP3 XKR3 FER1L6 RNF39 MAP3K6 TMEM229A CARD14 ETV3L IL18 SPRR2F
EBF2 C20orf144 HTR2A CX3CR1 FAM220A RPL10 OR5P3 ACKR5 FNDC1 CHRDL2 RP1 RRP8 INO80C MLLT11 OR1M1 POTEF RPS24 CLDN9 URAD GNAT3 FGL2 MLH3 SPNS2 ZFP36 GTSF1
SHISA8 EEF1A1 WNT11 S100A5 GSDMA SBK3 VCX3A POU3F3 P4HTM GMNC MAK VPS45 SSX3 DNAAF5 ASB18 NT5C2 ENPP2 C10orf67 BIRC3 ABHD1 MRLN MR1 PADI6 AWAT1 RPL23
DBR1 BARX2 SNX32 XDH CIMAP1B CCR4 CACNA1F CLU OR56A4 RPL5 NKX2-2 ATXN3 CCR8 EXOC3L4 CHRNA6 HGFAC VWA7 MIF CEP295NL TAF7L IGFN1 GATA2 KCNJ8 METTL26 GOLGA6B
CYP27A1 GH1 CHRNA1 TPPP2 RPL30 GYPB DMP1 KDM3A GPR33 RPL24 PDIA6 PKP2 NOG EFEMP2 MAGEA2B MB ZDHHC15 ATXN7L1 H4C15 ITGB7 GDPD3 NRSN1 FPR1 ADGRL1 SRRD
TMEM275 PLD4 TRH CSNK2A2IP LMNTD1 KLRF1 CIMIP7 PQBP1 SP100 FBXL5 CIMIP2C ELOA LTB4R2 RGPD5 MYBPC1

Silenced gene: USP10
